GSE133516_0_v_3_kat7_human
Homo sapiens, Harmonizome dataset RummaGEO Gene Perturbation Signatures

rna molm13 ctrl d5 cell line wildtype days knockout day5 human vs rna ociaml3 kat7ko cell line days knockout human (RummaGEO, )

Study: GSE133516
Link: https://rummageo.com/term-search?q=GSE133516
Set type: gene perturbation
Association: gene-gene perturbation associations by differential expression of genes across RNA-seq samples from NCBI GEO
Measurement: gene expression by RNA-seq

Increased expression (724):
AADAT, ABHD11, ABHD17C, ACOT4, ADAMTS2, ADAMTS7, ADD2, ADGRA3, ADGRG6, ADSS2, AGAP3, AGFG2, AGK, AGXT, AKAP7, AKR1B1, AKT3, ALDH1A1, AMACR, AMIGO1, AMOTL1, AMPD3, ANKRD16, ANKRD31, ANKRD63,
ANPEP, AOPEP, APBA2, APCDD1, APH1B, APLP1, APOL3, ARF5, ARFGAP3, ARHGAP5, ARHGEF12, ARHGEF25, ARL8A, ARPP21, ARRB2, ASPHD1, ATG10, ATP6V0E2, ATP8B2, AUNIP, B3GNT2, B4GALNT3, B4GALT2, BACE1, BAMBI,
BASP1, BATF3, BBC3, BBOX1, BCAR1, BDNF, BEX3, BMP2, BMPR1A, BRSK1, BTBD6, BTG3, BUB1B-PAK6, C1orf198, C1orf216, C1orf226, C1orf53, C1orf56, C2CD2, C2orf81, C3orf18, CAMK1D, CAMK2D, CAMK2N1, CAMKK1,
CAMSAP2, CAND2, CARD9, CASK, CAVIN3, CCDC120, CCDC34, CCDC71, CCDC85A, CCPG1, CCR1, CD1C, CD1E, CD276, CD40, CDHR1, CDK5R2, CDKN2A, CDKN2B, CDYL2, CEBPB, CELSR1, CERKL, CERS1, CES1,
CETN2, CFP, CHCHD7, CHST13, CHST14, CHSY1, CKAP4, CLEC10A, CMPK2, CMYA5, CNDP2, COL15A1, COL6A1, COPS6, CORO1A, CPNE4, CPNE7, CRACDL, CREB3L2, CRYBB1, CSNK1E, CTBP1, CTNNA1, CTNNAL1, CTNND1,
CXCL1, CYB5A, CYBB, CYP2E1, CYP2U1, CYP4V2, CYP7B1, D2HGDH, DAB2, DAPK1, DBN1, DCHS1, DCLK2, DCTD, DDX24, DEMA1, DENND1A, DIPK1A, DIPK1B, DISC1, DLGAP3, DLL3, DMRT3, DMWD, DNAH14,
DNAJC17, DNM3, DNPEP, DOK3, DOLPP1, DPYSL2, DTX3, DUS4L, DYNLT3, DZIP1, DZIP3, EBF1, ECI2, EEF2KMT, EGFL7, EHD1, EIF5A2, ELAVL4, ENAH, ENDOD1, ENDOV, ENTREP2, ENTREP3, EPB41L2, EPDR1,
EPHB3, EPHX2, ERG, ERICH2, ESR1, ETNK2, ETS1, ETS2, ETV1, EVA1B, F2RL3, F8, FAIM, FAM114A1, FAM20C, FAM43A, FAM50B, FASTK, FBP1, FCER1G, FECH, FER, FERMT3, FEZ2, FIGN,
FKBP10, FKBP4, FKBP9, FNBP1L, FRMD6, FSTL4, FUT8, FZD1, FZD7, G6PC3, GALNT18, GATA6, GATAD1, GFPT2, GIMAP2, GLB1L2, GLMN, GLOD4, GNAI1, GNAS, GNB2, GNB5, GNG11, GOLM1, GPATCH2,
GPC5, GPR176, GPR19, GPR35, GPR65, GPSM1, GPX7, GSAP, GSPT2, GTF2IRD1, GYG2, GYPE, GZMA, H1-10, H2AC4, HABP4, HAND2, HCN2, HDGF, HDX, HEG1, HEMK2, HEXIM2, HJURP, HOXA10,
HOXA13, HOXB13, HOXB2, HOXB3, HOXB4, HOXB5, HOXB6, HOXB7, HOXB8, HOXB9, HS3ST4, HTRA1, HUNK, IAH1, IFI16, IFRD1, IFT46, IFT81, IGF2BP1, IGFBP4, IL12RB1, IL17B, IL18R1, IL18RAP, IL1B,
IL31RA, INA, INAVA, INPP1, INPP4B, IRX5, ISL2, ISYNA1, IVNS1ABP, JCAD, JDP2, KANK4, KANSL1, KATNAL2, KAZALD1, KCND2, KCTD12, KDM4D, KIR2DL4, KIRREL1, KLF12, KLF3, KLHL10, KLHL12, KLHL30,
KLRC2, KLRC4, KPNA2, KRCC1, KREMEN1, LGALS12, LHX2, LHX6, LHX9, LIFR, LMNB2, LNP1, LOC102724560, LPCAT1, LRRC3, LRRC41, LRRC52, LTBP3, LTBR, LYPD6, LZTS2, MAGED1, MAGEF1, MAN1A1, MAP2K3,
MAP3K7CL, MAP4K1, MAP7, MAPK3, MBOAT2, MCEMP1, METAP1D, MFSD6, MGAT4A, MGMT, MKX, MLXIPL, MMP14, MNDA, MOCS1, MOV10, MPP2, MRAS, MROH8, MSTO1, MSX2, MT1A, MTA3, MTAP, MUSK,
MX2, MXRA7, MYBPH, MYL5, MYOF, MYZAP, NAAA, NAB2, NATD1, NAV3, NCAM1, NCF4, NCOA1, NCS1, NDST3, NDUFA8, NECAB1, NECAB2, NEDD4, NEGR1, NEK7, NFIX, NGFR, NHERF2, NHLRC3,
NIPSNAP1, NIT1, NKX3-1, NKX3-2, NKX6-1, NLRP1, NME3, NMT2, NPDC1, NPY, NPY1R, NPY5R, NR1H3, NRSN2, NT5C, NT5C3B, NT5E, NTPCR, NUDT16, NUDT4, NUF2, NXN, NXPE3, OAS2, OAS3,
ODAD2, OGFRL1, ONECUT2, OPRL1, OPTN, ORC5, OSBPL5, OSBPL6, OSR2, OXLD1, P3H4, PACS1, PACSIN3, PALD1, PARD3, PARS2, PARVA, PAX8, PCDH20, PCDHGA5, PDCD7, PDGFD, PDK4, PDLIM7, PDZD8,
PELI1, PFKM, PGAP4, PGBD5, PHETA2, PHF10, PHF21B, PHYH, PIGU, PIK3CG, PIM3, PIMREG, PINK1, PIP5K1A, PIPOX, PKDCC, PLA2G5, PLAG1, PLD2, PLD3, PLEK, PLEKHB1, PLEKHO1, PLPP1, PLPP7,
PLTP, POGLUT3, POPDC1, PPDPF, PPFIA2, PPM1G, PRAF2, PRCC, PRELID2, PRKAR1B, PRKAR2B, PRKG1, PRMT2, PROSER1, PRPF38B, PRR16, PRR5, PRTG, PRXL2A, PSD3, PSEN2, PTGER3, PTGR1, PTH1R, PTK2,
PTMS, PTPRF, PTPRN2, PTPRS, PXDC1, RAB18, RAB27B, RAB32, RAB3IL1, RAB7B, RABL2B, RANBP1, RASD2, RASGRP2, RBFOX2, RBM8A, RCCD1, RDH14, RECK, RENBP, RETREG1, RFLNB, RGS18, RHOBTB1, RHPN2,
RIMKLB, RND3, RNF146, RNF175, RNF187, RNF217, ROGDI, RPGR, RPH3AL, RSPO3, RTKN, RTKN2, RTL8B, RUMY1, RUMY4, RXRA, RXYLT1, S100A6, SAMHD1, SAP30BP, SCHIP1, SCML1, SDK1, SEC14L3, SELL,
SEPTIN10, SEPTIN3, SEPTIN7, SERF1B, SERPINA1, SERPINB6, SERPINB9, SERPINE2, SERPINH1, SESN3, SFRP2, SFXN1, SFXN2, SGCB, SGCZ, SGPP1, SGSH, SH3PXD2B, SH3RF3, SHISAL1, SHROOM1, SIAH2, SIGLEC7, SIPA1, SIPA1L1,
SIRT3, SKA2, SLAIN1, SLC12A3, SLC16A9, SLC22A31, SLC25A22, SLC2A4RG, SLC39A13, SLC46A1, SLC4A10, SLC6A11, SLC8A1, SLC9A9, SLCO2A1, SLFN12, SMAD5, SMIM10L2B, SMPD1, SNX9, SOBP, SPARC, SPATA18, SPATA20, SPATA6,
SPNS1, SPOCK1, SPRY2, SPRY4, SPTLC2, SRC, SRD5A1, SRGAP2, SRP68, SSPN, ST6GALNAC3, STK39, STXBP6, SVIP, SYDE1, SYNPO, SYT12, TAF6, TANK, TBC1D16, TC2N, TCAF1, TCF7, TDP1, TEAD1,
TERF2IP, TESC, TGFA, TGFBI, TGFBR3, THAP10, THAP4, TIPE2, TLCD3A, TLE5, TMBIM1, TMC6, TMEM215, TMEM237, TMEM263, TMEM9, TNFAIP6, TNFRSF11A, TNFRSF14, TNIK, TOM1L1, TP53INP2, TP63, TPM3, TRA2A,
TRAF3IP3, TRIB2, TRIM11, TRIM36, TRIP10, TRIQK, TRMT1L, TRPC1, TSEN15, TSEN54, TSPAN12, TSPAN3, TSPAN4, TSPAN9, TTC12, TTC23, TTC4, TTC7B, TTC8, TUB, TUBB2B, TWIST1, TXNRD3, TYSND1, UAP1L1,
UBE2Q1, UBL4B, UGT8, UNC13D, UNC5B, UNCX, USP25, UTP14C, VAPB, VCAN, VEGFC, VWCE, WASF3, WDR45, WDR55, WLS, WNT3, WNT5A, WWC2, XKR6, YOD1, YY1AP1, ZACN, ZBTB4, ZBTB42,
ZBTB47, ZBTB7B, ZC3H11A, ZC3H6, ZCWPW1, ZFAND5, ZFP92, ZIC1, ZIC2, ZNF14, ZNF141, ZNF197, ZNF222, ZNF253, ZNF254, ZNF273, ZNF30, ZNF331, ZNF345, ZNF35, ZNF358, ZNF367, ZNF432, ZNF518B, ZNF567,
ZNF585B, ZNF586, ZNF595, ZNF607, ZNF613, ZNF615, ZNF655, ZNF669, ZNF680, ZNF695, ZNF709, ZNF71, ZNF738, ZNF747, ZNF761, ZNF768, ZNF790, ZNF813, ZNF816, ZNF83, ZNF85, ZNF91, ZNG1A, ZXDA

Decreased expression (861):
ABCC1, ABCC10, ABCC6, ABHD2, ABHD4, ABR, ABTB2, ACO2, ACOT1, ACSM3, ACSS2, ACTR1B, ADAM17, ADAM22, ADAMTSL4, ADCY7, ADCY9, ADGRG5, ADGRL1, ADORA2A, AGAP1, AGL, AGO2, AGPAT3, AHNAK,
AKR7A3, ALCAM, ALDH16A1, ALDH5A1, ALG11, ALOX12, ANKLE1, ANKRD10, ANKRD13A, ANKRD27, ANKRD44, ANKS1A, ANTXR2, AOC1, AP2A1, AP3B1, AP3M2, AP5B1, APBB1IP, APLP2, APOC2, APOL4, APPL1, ARFGEF1, ARHGAP10,
ARHGAP19, ARHGAP42, ARHGAP9, ARHGEF10, ARHGEF18, ARHGEF7, ARID5A, ARL11, ARL4C, ARMCX5, ARMCX5-GPRASP2, ARMH1, ARRDC4, ASF1A, ASMTL, ASPHD2, ATF6B, ATG9B, ATP11B, ATP13A1, ATP2B1, ATP6V0A1, ATP6V1C2, ATP7A, ATP8A1,
ATP8B3, ATP9A, ATRN, ATXN1, AXL, AZU1, B3GNT8, BAG6, BCL11A, BCL11B, BCL7A, BCORL1, BEND3, BLTP3B, BMAL1, BMAL2, BMP1, BMP10, BPI, C14orf93, C20orf96, C3, C3AR1, C6orf89, CA2,
CABLES1, CADM1, CALR, CAMKK2, CAPN2, CARD8, CASP6, CCDC182, CCL28, CCL4L2, CCNA1, CCND2, CCNYL1, CCR7, CCRL2, CD109, CD244, CD3D, CD47, CD48, CD52, CD84, CDADC1, CDC16, CDK19,
CDKL1, CDKL4, CDKN2C, CDR2L, CHRFAM7A, CHST4, CILK1, CISH, CKAP2, CKMT1A, CKMT1B, CLASP2, CLCN4, CLCN5, CLCN7, CLEC1B, CLMB, CLN8, CMTM4, CNKSR2, CNOT1, CNOT6L, COG3, COG6, COLGALT1,
COLQ, COMMD3-BMI1, CORO2A, CORO7-PAM16, CPSF1, CPT1A, CRYBG1, CSF2RA, CSF3R, CSGALNACT1, CSRP3, CST7, CT45A1, CT45A10, CT45A5, CT45A7, CUL7, CUX2, CXCL14, CXXC5, CYP1B1, CYP27A1, CYTH4, DACH1, DAG1,
DAPP1, DDN, DDX3Y, DDX49, DDX60L, DEPDC7, DEPP1, DEPTOR, DGAT1, DHX16, DIAPH1, DIP2B, DIPK2A, DLC1, DNAAF9, DNAJC1, DNAJC3, DNASE2, DNM1, DNM2, DOCK11, DOCK4, DOCK8, DOP1B, DPEP2,
DPP3, DPPA4, DRAM1, DTNA, DTX2, DUSP18, DUSP3, DYNC1H1, DYSF, E2F2, E2F7, ECE1, ECM1, ECPAS, EDEM2, EFNA5, EHD2, EHD4, EIF1AY, ELMO1, ELOF1, ELOVL5, ELOVL6, EMB, EMILIN1,
EMILIN2, ENPP2, ENTPD7, EOGT, EPB41, EPB41L3, ERAP1, ERCC2, ERMP1, ESYT1, ETV5, EVI2B, EXOC3, EXTL3, EYA3, F11R, FA2H, FAF1, FAM120B, FAM124A, FAM174B, FAM53B, FAM91A1, FBXO17, FBXO25,
FCER2, FCHO1, FCMR, FCSK, FDFT1, FGD4, FGF23, FGFBP3, FGL2, FKBP5, FLNB, FLVCR2, FMNL1, FNDC3A, FOSL2, FOXO4, FOXP1, FRRS1, FRY, FSCN1, FUT4, FYN, FZD2, FZD5, FZD9,
GAB2, GAB3, GABRA4, GALNS, GALNT3, GAPT, GAREM1, GAS6, GATA2, GBP2, GBP5, GCLC, GCN1, GCNT1, GFOD1, GGA2, GGT5, GIMAP6, GIT2, GLUL, GLYAT, GNA15, GNAQ, GNG7, GNPTAB,
GOLGA8M, GOLGA8N, GOLGA8O, GOLT1A, GPR150, GPR160, GPR183, GPR27, GPR55, GPR85, GRAMD1B, GRIN2D, GRK1, GSN, GTF2I, GXYLT2, HAPLN4, HCK, HEATR5A, HELB, HES6, HESX1, HLA-B, HLA-C, HMBOX1,
HOMER2, HOXA7, HRH2, HRH4, HSD3B7, HSF1, HSH2D, HSPG2, HTR2A, HUWE1, IBTK, ICA1L, ICAM3, ICAM4, IDE, IFNGR1, IGF2R, IGLL1, IKZF1, IKZF2, IL18, IL1RAP, IL2RG, IL3RA, ILDR2,
INHBA, INKA2, INSR, INTS10, INTS6, INTS8, IRAK1BP1, IRAK3, IRF5, ITGA7, ITGAL, ITGAV, ITPR2, ITPR3, JADE3, JAML, JMJD1C, JUND, JUP, KAT7, KBTBD11, KBTBD8, KCNC3, KCNK6, KCNMA1,
KCNQ1, KCNQ5, KCTD20, KDF1, KDM1B, KDM2B, KDM5D, KIF13B, KIF16B, KIF20B, KIR2DS4, KITLG, KLHDC7B, KLHL21, KLHL24, KLHL6, KPNA3, KRT18, LAMP1, LANCL1, LAPTM4B, LATS2, LDLRAP1, LGALS9, LHFPL2,
LIN28B, LIN7A, LIPG, LMO4, LOC390937, LONP1, LONRF3, LPAR1, LPAR6, LRCH1, LRPAP1, LRRC61, LRRC8B, LRRFIP1, LTB, LY6D, LY75-CD302, LY9, LYN, LYZ, MAFG, MAN2B2, MANSC1, MAP1S, MAP3K4,
MAPK14, MATK, MBOAT7, MCM9, MCOLN2, MDN1, MED12, MEF2C, MEGF8, MEIS2, MELTF, MEST, METRNL, METTL9, MGAM2, MIPEP, MISP, MKNK1, MLC1, MPEG1, MPO, MPPE1, MPZ, MRI1, MROH1,
MRPS31, MS4A4A, MS4A6A, MSL2, MSLN, MTARC1, MTM1, MTMR1, MTMR11, MTMR9, MTO1, MTSS2, MXD1, MYO10, MYOZ1, N4BP2L1, NAA16, NAPRT, NBPF3, NBR1, NCALD, NCAM2, NCKAP1L, NCKIPSD, NCOA2,
NCOR2, NCR3LG1, NECTIN2, NEK3, NEK6, NETO2, NEU3, NFAM1, NFATC2, NFE2, NHLRC2, NIBAN1, NIPA1, NIPAL3, NKD2, NLRC3, NOG, NOL9, NOMO2, NOTCH2, NPL, NREP, NRIP3, NRTN, NSMAF,
NTSR1, NUCB1, NUDCD1, NUDT12, NUFIP1, NUP155, NXF3, OFD1, OLIG2, OPHN1, ORM1, OSBPL3, OXR1, P2RX1, P2RX4, P2RX7, P2RY2, P2RY6, P2RY8, PABPC1, PAG1, PAPSS1, PAQR8, PARP14, PARP4,
PBX3, PCDHA6, PCLO, PDE3B, PDLIM1, PDLIM5, PDP2, PECAM1, PER1, PGM3, PHACTR1, PHGDH, PHKA2, PHLDB3, PIK3IP1, PIP4K2A, PITPNC1, PITPNM1, PITRM1, PIWIL4, PKN1, PLAU, PLB1, PLCB4, PLD4,
PLEKHA8, PLEKHG4, PLEKHM3, PLPP5, PLS1, PLXNB1, PLXNC1, PM20D1, PM20D2, PNKD, PNOC, PNPLA6, PNRC1, PODXL2, POU2F2, PPIP5K1, PPM1L, PPP1R16A, PPP1R3A, PPP2R5D, PPP3CA, PPP6R1, PRDM11, PRDM13, PRDM8,
PRKAG2, PRKDC, PROC, PROK2, PRPF8, PRR5L, PRRG4, PRRT4, PRSS12, PRSS57, PRTN3, PSG2, PSMD5, PSTPIP2, PTGER2, PTGFRN, PTGIR, PTPN22, PTPN3, PTPRU, PXK, PXMP2, PYGB, QSER1, QTGAL,
R3HDM1, RAB11FIP1, RAB11FIP4, RAB3D, RAB44, RANBP9, RARRES2, RASA3, RASAL2, RASSF2, RB1, RCBTB1, RCBTB2, RDH10, REEP6, RERE, RFX2, RGCC, RIPK2, RNF125, RNF144A, RNF24, RNF38, RNFT2, RPL9,
RPS6KA6, RRAGB, RREB1, RTN4RL2, RUBCNL, RXFP1, RYR2, S1PR4, S1PR5, SACK1G, SALL4, SAMD10, SASH1, SBF2, SCAP, SCD, SCUBE1, SEL1L2, SELENOP, SELPLG, SEMA4D, SEPTIN11, SEPTIN6, SERAC1, SERINC5,
SERPINB10, SERPINF1, SETD7, SETDB2, SGK3, SH2D3C, SH3TC1, SHANK1, SHB, SHISA2, SHISAL2A, SHOX2, SIDT1, SKIDA1, SLAMF8, SLC12A6, SLC14A2, SLC15A4, SLC1A3, SLC22A16, SLC22A4, SLC23A1, SLC25A23, SLC25A30, SLC25A37,
SLC27A2, SLC29A2, SLC2A14, SLC2A8, SLC35A1, SLC35D1, SLC38A1, SLC39A4, SLC44A1, SLC45A4, SLC46A3, SLC48A1, SLC4A11, SLC68A1, SLC6A20, SLC7A2, SLC8B1, SLC9D1, SLFN13, SLITRK6, SMIM14, SMPDL3A, SNRNP200, SNRPN, SNX10,
SNX19, SNX20, SOCS1, SOCS2, SOCS3, SORBS3, SORCS2, SORT1, SPAG1, SPAG6, SPATA31C1, SPATA31C2, SPINT1, SPNS2, SPNS3, SREBF1, SREBF2, SRF, SSH3, SSR1, ST14, ST3GAL6, ST6GAL1, STARD8, STAT2,
STAT3, STAT5A, STAT5B, STOM, STON1, STON1-GTF2A1L, STOX2, STRBP, STX1B, STXBP5, SUCNR1, SUPT20H, SUPT5H, SUSD3, SWAP70, SYCP2L, SYNGR1, SYNJ2BP, SYNPO2, SYTL1, SZT2, TACC2, TAF7, TAPBP, TBC1D1,
TBC1D10C, TBC1D2, TBC1D22B, TBC1D25, TBC1D2B, TBCC, TBL1X, TCF15, TDRD3, TDRD7, TDRD9, TENT5A, TES, TESK2, TEX15, TFEC, TFRC, TGM5, THEM6, TIFAB, TK2, TLE1, TLN2, TLR6, TMEM156,
TMEM200A, TMEM221, TMEM63B, TMEM71, TMSB4Y, TMT1A, TMT1B, TMTC4, TNFRSF8, TNFSF13B, TOX4, TPBG, TPCN1, TPD52, TRAF3IP2, TRAF6, TRANK1, TRAPPC9, TRIM13, TRIM16, TRIM7, TRIM72, TRPM4, TSC22D1, TSKS,
TSNARE1, TSPOAP1, TSPYL1, TTC7A, TTYH3, TUBA1A, TULP4, TUSC1, UBR2, UBXN2B, UNC5C, UPK3A, USP2, USP48, USP49, UTF1, UTS2, UTY, VARS1, VAT1L, VDR, VIRMA, VPS36, VPS37C, VWA8,
WASF2, WASHC5, WBP4, WDFY2, WDR17, WDR47, WDTC1, WIPF1, WIPF2, WNT10B, WT1, XK, XPO7, XYLT1, ZBED3, ZC3H3, ZC4H2, ZCCHC3, ZDHHC14, ZDHHC2, ZFP57, ZFR, ZFY, ZNF185, ZNF215,
ZNF286A, ZNF385A, ZNF521, ZNF551, ZNF556, ZNF561, ZNF587B, ZNF654, ZNF804A, ZNF879, ZYX
